Abemaciclib_SW 1271
Homo sapiens, Harmonizome dataset Tahoe Therapeutics Tahoe 100M Perturbation Atlas

Abemaciclib perturbation in SW 1271 cell line (Tahoe Therapeutics)

Set type: drug perturbation
Association: gene-drug perturbation associations by differential expression of gene following drug perturbation
Measurement: gene expression by RNA-seq

Increased expression (100):
KCNMA1, IGFBP3, HSP90B1, HSP90AA1, HOOK2, PBX3, DCBLD2, PALM2AKAP2, DTNA, ITGA2, PRKCA, GLS2, ASPH, HIVEP2, HSP90AB1, FMNL2, ANXA1, FLNB, ATP13A3, ZEB1, INTS6, PRELID2, P4HB, ABTB2, NGLY1,
SLC4A7, SEMA3C, PLOD2, HSPA8, GPC6, PKM, HPCAL1, MAP3K20, OXSR1, SLC2A3, MCL1, RUNX1, P4HA1, IRAK2, SH3KBP1, GNPDA1, CD44, MACF1, MAP1B, TAF1D, GBE1, ATP2B1, CXCL8, PTK2, ZSWIM6,
HSPA5, APLP2, CAPRIN2, SEC24D, PMEPA1, NIBAN2, HSPH1, MYO10, SEPTIN10, CTNNA1, ITGA6, IARS1, TPST1, MAP2K1, GPC5, RAB1A, PMM2, ANO6, ITPR1, E2F7, SEPTIN9, PDGFA, FNDC3A, NFKB1, SCFD1,
ERO1A, HNRNPU, HIVEP1, PICALM, DENND5A, ACAP2, TANC2, BIRC3, USP53, AHNAK, HMGA2, APBB2, GFPT1, DNAJC3, PRKRIP1, UBQLN1, PGM3, COL5A1, BICD1, PPP2R2C, MAP4K4, TRA2A, GOLGA4, RALY, RAB10

Decreased expression (100):
VIM, GAPDH, PHLDB2, TMSB10, YBX3, ZBTB20, ANKRD28, UACA, TPT1, TOP2A, DIAPH3, SMYD3, TNRC6B, LMO7, CRIM1, CALM1, CENPF, ERBIN, DST, PTMA, EFNA5, OSMR, RBM39, TBC1D8, PNRC1,
FMN1, NCEH1, EIF2S2, ACTG1, RPL35A, NALCN, IMMP2L, RSF1, POTEF, AKT3, BBX, TPX2, ATF7IP, MT2A, RB1CC1, VCL, SMC4, MBD5, NCOR1, GCC2, ZMYND8, SMURF2, RPL23, ARHGEF28, EXOC6B,
NUCKS1, IGF2BP2, ARID4B, TMEM123, PHF3, FTH1, RPS6, SLC38A2, MBNL1, DPYD, BCAS3, PHIP, PHF14, RPS21, RPS25, PARD3, MKI67, PDE8A, AKAP10, NBR1, RPL9, RORA, DEK, SRGAP1, BPTF,
PAN3, SGO2, UBB, ZFAND6, SAMD4A, RPL32, ARL6IP1, FBXL17, OGA, ITGB1, ZNF292, CCDC91, ATM, RPLP2, TBC1D15, ASPM, CWF19L2, CALM2, DERA, TXNRD1, HDAC9, TBC1D5, PHF20, RBM33, UBAC2
